Organism: Mus musculus
Source: Enrichr library Gene Perturbations from GEO
Set type: genes differentially expressed after knockdown, knockout, mutation or overexpression of the named gene
Resource: http://www.ncbi.nlm.nih.gov/geo/

Up-regulated or higher (320):
Spta1, Gm6402, Ccna2, Ndufa3, Igkv8-30, Rpl36, Etfb, Plaat3, Timm23, Rpl24, Vdac2, H2ax, Stmp1, Klf1, Atp5f1d, Rps15, Sec61g, Ppia, Uqcr11, Rps8, Bex3, Calm2, Isg15, Atp5f1c, Ubac1,
Mt2, Ndufs6, Uqcrb, Pdzk1ip1, Rplp1, Pigq, Tyrobp, Ubald2, Ptma, Pld4, Hemgn, Phf5a, Smdt1, Ttr, Rps16-ps2, Fen1, Irf1, Sftpc, Tuba4a, Rpl36al, Rpl36a, Hsd17b8, Srsf9, Rpl14, Marco, Serpina1a,
Rpl8, Fcna, Uba52, Ctsl, Ctse, Cox5b, Atox1, Hmbs, Gm5526, Rps26, Mrpl20, Ctrb1, Vamp8, Crip1, Hebp1, Birc5, Banf1, Psmb3, Itm2c, Polr2l, Cox4i1, Ube2s, LOC100504949, S100a6, Rps17,
Erdr1x, Ndufs3, Xist, Snrpd2, Ly6c1, Ear2, Rps27rt, Tmem160, Rps2, Atp5me, Rpl7a, Tuba1b, Fhdc1, Serpina1c, Mki67, Rps10, Srrm2, Rbm38, Arf5, Rpl5, Cdr2, Psmd14, Chchd2l2, Ap2s1, Gclm,
Trim10, Snrnp70, Txn1, Atp5pb, Fkbp8, Apoa1, C1qtnf12, Uqcrh, Rpl27a, Romo1, Gc, Ca1, Vcp, Atp5f1e, Ndufs7, Cops9, Slc38a5, Iglv1, Ypel3, Snhg8, Txndc5, Cdk1, Glo1, LOC100505293, Tmem14c,
Cd3d, Psmb6, C1qbp, Creg1, Cct5, Nfe2, Rps14, Oaz1-ps, Ranbp1, Serpina3k, Cyp2e1, Epor, Pomp, Anapc13, Uros, Gm16374, Rrm2, Apoc1, Inhca, Aqp1, Gm8225, LOC100503055, Prdx2, Trir, Cd36,
Dmtn, Cdk2ap2, Urod, Mgst3, Tcp1, GM6453, Timm13, Lsm3, Ucp2, Dynlt1a, Mrps16, Ndufb7, Naa38, Ptp4a3, Rps3a1, Alad, Lig1, Try5, Ssna1, Gstp1, Tipin, Emg1, Isca2, Ndufa7, Dnaja1,
Dpy30, Ost4, Eif3k, LOC100045848, Ppdpf, Ahsp, Slc1a5, Rps27l, Rpl41, Gstm5, Igh-VJ558, Lst1, Iscu, Ppox, Reg2, Stard10, Dhrs11, Fgd2, Cldn13, Pfdn6, Isg20, Pttg1, Slc16a1, Rpl28, Kcnn4,
Gm12481, Bud31, Cmas, Fis1, Sap18b, Ap2m1, Supt4b, Ndufa2, Erh, Tmcc2, Atp5mc1, Rsad2, Tubb5, Tal1, Pcna, Jchain, Ndufb9, Ndufv3, Ppp1r15a, Ifi47, Gpx4, Kel, Dusp1, Cyc1, Fau,
Cox6a1, Rps3, Tspan33, Camp, Arpc2, Bst2, Prss3, Eif5a, Smox, Cltc, Pnpo, Prss1, Blvrb, Hpf1, Polr2i, Aldh1a1, Ngp, Fgb, Pfn1, Svbp, Pgls, Hmgb2, Igkv6-25, Ndufb4, Cks2,
Nt5c3, Atp6v0e, Xpo7, LOC100048552, Psmb2, Psmb8, Rpl23, Ndufb11, Fth1, Fam111a, Rps5, Cap1, Gata1, Ndufs8, Atp5pf, Mrpl30, Myl6, Rbbp4, H2ac23, LOC433053, Anapc5, Atp5mc3, Ptpn18, Mcm7, Dnajc9,
Gch1, Gypa, Micos10, Cox6b1, Psmb5, Prdx3, Igkv12-46, Pabpc4, Lgals1, Psmc3, Coxfa4, Mgp, Rps18-ps6, Ndufa13, Cd52, Bsg, Tma7, Apoa2, Sdhb, Nme1, Ncoa4-ps, Tmem259, Gm10335, Cox8a, Gm10709,
Rpl19, Rhd, Ndufa11, Hagh, Snrnp27, Alb, Atp5mf, Ermap, Pebp1, Ly6a, BC094435, Mup7, Ube2c, Scgb1a1, Rpsa, Lmo2, Amy2a4, Ccnb2, Ftl1

Down-regulated or lower (280):
Plac8 Rps9 Cyrib Naca Ptprc Rnase1 Gm12191 Iqgap1 Tuba1a Hck Atp1b3 Mndal Rps25 Eif4h Gm10268 Cd22 Pabpc1 Smoc2 Hnrnpc Gm3579 Tent5c Dmbt1 Fkbp5 Csf3r LOC630855
Rpl38 Il2rg Srgn Rpl39 Lyz1 Ccn2 Sla Mob1a Actr3 Zfp36l1 Lilrb4a S100a9 Hnrnpa2b1 Gm5805 H2-T23 Tpm4 Celf2 Acp5 Ube2e1 Psap D17H6S56E-5 Rpl13a Fbln5 Hvcn1 Gm6788
Nme2 Sycn Rpl37rt Tsc22d3 Cpa2 H2-Ab1 Bpgm Rpl23a Ankrd44 Rps29 Rpl21 H2-Eb1 Glud1 Nptn S100a8 Tcra Chchd2 Mcl1 Itgb2 Ctrl Golga7 Cel Mrfap1 Arhgdib Rac1
Igfbp3 Ms4a4b Ccni Ighv14-2 Pnliprp2 Cytip Klk1 Rap1b Ighg3 Ccl5 Rpl10a Gp2 Clta Ets1 Ahsa1 Cpa1 Rhoq Blnk Akr1a1 Ly86 Itm2b Copa Arpc5 Sash3 Gm13430
Clu Ca2 Gimap6 Gm16409 Hsph1 Selenop Vcam1 Rpl17-ps9 Marcks Morf4l2 Zbtb18 Rps21 Cuzd1 Cd9 Sptssa Gm19579 Ctss Vps4b Ifi209 Rnf145 Pnlip Tmem123 Tra2b Pira1 Rac2
Ivns1abp Tmsb10 Rps20 H2-D1 Tpt1 Sorl1 Rpl22 Lgmn Zg16 Vim Rcsd1 Arid1a Actg1 Slc40a1 Rps12 H2-Q7 Elf1 Oaz1 Gimap4 Ptpn6 Akna Spink1 Hexb Coch Calm1
Myl12a Gns H2-Q6 Eif3e Alas2 Msn C1qb Plbd1 Rpl10 Gzma Ifi211 Cd72 Hsp90b1 Pou2af1 Cd38 Serp1 Ywhab Ddx5 Prss3b Errfi1 Pnliprp1 Rtn4 Cd74 Dazap2 Mbnl1
Ablim1 Ifi30 Cbfb Cct6a Prss2 Gm10269 H2-L Snrpe Txnip Rpl9 Tnfaip8 Hspa8 Ppp1r18 Fam13b Clps Rnaset2a Eif1 Morf4l1-ps1 Tmsb4x Rps28 Hsp90ab1 Rps27a Nup153 Tgfbr2 Rps15a
Trav9d-3 Cxcl13 Gm3150 Rpl35a Hmgn2-ps1 Gm4076 Hint1 Hspa5 H3f3a Cct2 Cd53 Wasf2 Hspa1b BC017643 Cxcr5 Stk17b LOC100503721 Mtpn Hbb-b1 Shisa5 Ptpn22 Prkar1a Ms4a1 Lck Prpf8
Lyz2 Cpb1 Nfkbia Cdc42 Gdi2 Ppp1ca B2m Sec11c S100a11 LOC100044627 Bach2 Cxcr4 Rpl14-ps1 Scd1 Cela3b Hnrnpf Btg1 Rplp2 Ndfip1 Adcy7 Gpx3 Clint1 Mpeg1 Gm4354 Ppp1r21
Zfp36l2 Tomm20 Slc28a2 Tm9sf2 Cd24a Dgka Hba-a2 Rpl22l1 Eef1b2 Lcp1 Tm6sf1 Mycbp2 Man1a H2-DMb2 Cd83 Prkcd Ddit4 Cept1 Gga2 Rps24 Elovl5 Dtx1 Rhob H2bc4 Reg1
Ctsb Igkv6-23 H2-Aa Ssr3 Ankrd13a

Set: Dusp1 Deficiency mouse GSE3565 sample 792
Study: GSE3565
